Set: PRDX4
Organism: Homo sapiens
Source: Harmonizome dataset CM4AI KOLF21J CRISPRi Gene Perturbation Atlas
Set type: gene perturbation
Association: gene-gene perturbation associations by differential expression of gene A following perturbation of gene B
Measurement: gene expression by RNA-seq
peroxiredoxin 4. The protein encoded by this gene is an antioxidant enzyme and belongs to the peroxiredoxin family. The protein is localized to the cytoplasm. Peroxidases of the peroxiredoxin family reduce hydrogen peroxide and alkyl hydroperoxides to water and alcohol with the use of reducing equivalents derived from thiol-containing donor molecules. This protein has been found to play a regulatory role in the activation of the transcription factor NF-kappaB. [provided by RefSeq, Jul 2008] (NCBI Entrez Gene Database, 10549)

Increased expression (209):
HLA-DPA1, RBM24, CSMD3, FAM90A1, ANXA8, ST18, GOLGA6A, ARHGDIB, RRH, PROZ, TMEM229A, HRH4, C11orf42, PKD1L1, ASGR2, GAD1, ATP13A5, EMCN, MUC20, SERF1A, CASQ1, ASB15, OR2A42, EPPIN, SYCP1,
NCMAP, CDH5, ALB, SRMS, TAS2R5, CFAP74, ABCC9, PLEKHG7, CFHR3, WNT3A, HORMAD1, CRB1, BIRC3, MYOM3, PBOV1, ADH1A, XCL1, SIGLEC9, CEP295NL, KCNJ9, UCP3, MYBPC3, ERN2, PRODH, TOMM20L,
CNTNAP4, PGBDF, BLZF1, RPL3L, CD300E, FAM90A11, CFAP97D1, CABCOCO1, CLXN, TTLL13, CFAP65, CCDC9B, MT3, LTB4R2, SCEL, ITPRID1, NFILZ, CFAP107, DRC5, SPATA31H1, THSD8, REELD1, SPMIP3, ACP7, GLYATL1B,
ARMH2, MAJIN, OR2T8, PKD2L1, GZMM, TFEC, NHLRC1, NPIPB9, ACTA1, MAGEB2, CFAP99, MTMR14, CPED1, TCF23, GLIPR1L2, CELA2A, CEACAM8, MUSTN1, ASB4, XKR3, OR51M1, HTR3B, WDR93, GPR83, VCX3A,
LBHD1, KCNE4, FBXO39, GOLGA6D, OAZ3, SLC52A1, TDRD10, TRADD, C11orf16, HKDC1, SLC11A1, HSPA1L, FAM222A, HHATL, CCL25, GNA15, KCNK7, KCNA6, CERKL, KCNS1, C11orf97, ARR3, CDH19, RSPH10B, DRD5,
DAPL1, SOSTDC1, CD27, TMPPE, TRIM7, PFN4, FAIM2, LAMB4, CLEC9A, ARL13A, UTS2R, CHI3L2, HRCT1, PLLP, KLK11, COL6A5, CFAP47, SAMD9, SAMD7, OR52N2, PTGS1, POTEI, FUT3, GH1, SUPT7L,
TNRC18, KRTAP10-4, FGF16, APOL6, ANKRD2, TMPRSS15, MYOZ2, CHRDL2, ZNF396, S100A5, NEUROD2, PITX3, FGF8, PPEF2, FGF6, LIG1, BANK1, PMP2, CCDC8, UGT3A2, ARG1, GLB1L, CSDC2, DNASE1L1, ANKRD50,
LIMCH1, CADM2, RRAS, ZC3H3, NECAB2, BIN1, ING5, ARAP3, ESRRG, ZNF175, EXOC7, SUCLG2, MEGF9, H2AC13, MTG2, C11orf65, DIP2B, POLRMT, NHSL3, SDF4, ZMYM6, ABTB1, ZNF723, WDR73, BRIP1,
TWF2, RPS2, POLB, BOD1, RGS3, ZNF385C, FAM217B, CTNNAL1, U2AF1L4

Decreased expression (125):
CMYA5 SLC16A13 MYPOP DAGLA A4GALT PTPRN2 CCL2 PTGES PRDX4 FMO5 HEBP1 IL7 LACTB2 SSUH2 CCM2L NTSR1 CCNB1IP1 SMPDL3A SH3RF3 ZNF587B TNS3 PLK3 CC2D2B LRRC66 EXD1
GTF2H3 NFKBID KCNJ11 NTF4 NSMCE3 TNFSF9 RAG2 PKD1L3 CEPT1 PCDHA4 DBN1 GNG7 PCP4 ADGRE2 TAFA1 UNK QPCT MYBBP1A TMPO PCMT1 PRICKLE3 TMEM167A VPS13B MYO5C ZBTB4
SLC7A5 CDC40 ERFE DUSP29 IHO1 SHLD3 TRIM73 EBNA1BP2 COL20A1 TENT5C RELL1 RBM44 NPIPB7 SRGAP1 DLK2 KLB SLC61A1 RASA4B GDNF GNAT2 GBX2 C10orf90 CFAP221 CYSLTR1 NRBP2
DCAF12L2 CHST5 VAX2 GABRB1 DGCR6 CALHM2 TMEM139 SPEF2 PGR BLOC1S1 TGM2 EIF3F DCST1 ST8SIA4 SPNS2 ZNF563 SMTNL1 TMC3 SPX CHRNB3 PRR36 ZFAND3 EPM2A MEIOB EEIG1
SLC8A3 ZNF18 PPIH RUVBL1 FZD4 MTA2 ZCCHC24 ATP5ME PNMA8B HES1 CCDC66 NCK2 TPRG1 SMARCA2 DDX50 RNF152 ZNF157 KIT WDR46 TSPYL5 KLHL4 L2HGDH USF1 ST7 COMMD10
